Organism: Homo sapiens
Source: Harmonizome dataset NIBR DRUG-seq U2OS MoA Box Gene Expression Profiles
Set type: drug perturbation
Association: gene-drug perturbation associations by differential expression of gene following drug perturbation
Measurement: gene expression by RNA-seq

Increased expression (4):
TYMS, RPS14, OAZ1, PPDPF

Gene list: BB-51-ML99_0.01uM
Dose=0.01uM, [1-(Pyridin-2-ylmethyl)indol-3-yl]methanol, SULT1A1 prodrug targeting SULT1A1, TP53 (Novartis, 29021560)
Link: https://pubchem.ncbi.nlm.nih.gov/compound/29021560
